Organism: Homo sapiens
Source: Harmonizome dataset CM4AI KOLF21J CRISPRi Gene Perturbation Atlas
Set type: gene perturbation
Association: gene-gene perturbation associations by differential expression of gene A following perturbation of gene B
Measurement: gene expression by RNA-seq

Increased expression (218):
CHRND, ASB10, MFAP5, SHCBP1L, GPR22, GCKR, CXCL1, TPSD1, KHDC3L, TTLL8, OLIG1, LYVE1, TMEM191B, TMEM176B, PGAM4, DNASE1L2, UGT1A6, UGT1A8, PCDHB6, DGAT2L6, SLC25A41, DUSP10, MEIKIN, ADAT3, LGALS4,
ALDH1A1, IRX4, CACNG3, DKK2, KIF19, LPA, CDCP2, IL37, TRAF3IP3, GPT, FAM81B, PRSS21, TSHZ1, SPHK1, SPX, GSTT2, RNF39, LOC105378220, SLC22A6, NWD2, CYP4A22, KCTD4, SPOCK2, LOC124900192, CPLANE2,
ACOD1, NSG2, DEPP1, GBP2, ZNF726, TMIGD1, TMEM40, TTR, H3-4, TEX13C, GSG1L2, KRABD1, OR1R1, CIMIP2C, ZC3H11C, FAM240C, NHERF4, MDFIC2, SPAAR, H3-7, KHDC1L, GATA4, CLEC6A, OR2AT4, FCER2,
PCDHA3, SLFN14, PVRIG, PDILT, NTRK1, SLCO1B3, FOLR1, C1orf162, TLR4, LECT2, DLK1, PRG4, FGFBP2, PCK1, PGLYRP2, GLIPR1L2, CCR9, PIWIL1, RASAL3, SRMS, DSC1, MAB21L3, COX6A2, CGB2, ISLR,
MS4A8, ISL1, ZCCHC12, COL6A5, ASTL, TAF7L, CPA4, EMX2, CAMK2B, BPIFB1, GOLGA6B, CALHM1, TMEM204, ART4, SPATA4, SPATA3, PRPH, CHRNA1, CHRNA6, SH2D1A, MOS, TRIM7, LGALS12, KCNA5, PCDHAC2,
MEPE, CNGB1, GJC2, CD27, PSG8, FAM228A, NT5DC4, SMIM10, PDCD1LG2, B4GALNT2, NTN3, OTOP3, PRTN3, BCL2L15, SLC36A2, RETNLB, ABCA10, ZMYND10, PDCD1, GALNT15, PSMA8, CETP, ASAH2, GCM2, PRSS55,
KIF4B, CHRM1, MT1M, DMTN, TRIM29, POTEF, ACTR3C, MPZL2, CGA, SMYD1, BTNL2, FNDC8, BPIFC, HAMP, SPDYE2B, MRLN, TAS2R43, A3GALT2, FRMPD2, CCDC166, SLC28A1, GAL3ST4, MND1, SLC7A10, TMC8,
UPK3B, ALOX15, OR52N2, CCDC78, RRH, IGSF5, LGALS9, FOSL2, CFAP119, MAPK6, AGAP3, MFAP3L, KIN, TOR4A, MIEF2, BMI1, GRM2, RICTOR, EPM2A, RPS19BP1, SPATA6L, DEF8, AHSP, GXYLT2, RAI2,
FADS6, LOC124904942, CHID1, RPF2, FAT2, LSM1, SC5D, SPTSSA, GOLGA6L7, FEM1C, KIF9, MEGF10-DT, TRMT112, RGS10, CREB3L4, HS3ST2, SYNJ2BP, PGP

Decreased expression (89):
- CD226 (CD226 molecule)
- IRGM (immunity related GTPase M)
- SSTR1 (somatostatin receptor 1)
- TNFRSF18 (TNF receptor superfamily member 18)
- COLEC10 (collectin subfamily member 10)
- OAZ3 (ornithine decarboxylase antizyme 3)
- HEATR9 (HEAT repeat containing 9)
- CXCR2 (C-X-C motif chemokine receptor 2)
- NLRC3 (NLR family CARD domain containing 3)
- CD300A (CD300a molecule)
- SSTR5 (somatostatin receptor 5)
- FAM86B2 (family with sequence similarity 86 member B2)
- CUBN (cubilin)
- NPIPA8 (nuclear pore complex interacting protein family member A8)
- TAS2R19 (taste 2 receptor member 19)
- PXT1 (peroxisomal testis enriched protein 1)
- CAPS (calcyphosine)
- NLRP1 (NLR family pyrin domain containing 1)
- PCDHGA7 (protocadherin gamma subfamily A, 7)
- PARVG (parvin gamma)
- OPTC (opticin)
- MYH2 (myosin heavy chain 2)
- SLA (Src like adaptor)
- PROZ (protein Z, vitamin K dependent plasma glycoprotein)
- CIROZ (ciliated left-right organizer protein containing ZP-N domains)
- OR9H1 (olfactory receptor family 9 subfamily H member 1 (gene/pseudogene))
- SP6 (Sp6 transcription factor)
- STRC (stereocilin)
- VCX3B (variable charge X-linked 3B)
- SIGLEC10 (sialic acid binding Ig like lectin 10)
- SLC22A1 (solute carrier family 22 member 1)
- PTPN22 (protein tyrosine phosphatase non-receptor type 22)
- FAM217A (family with sequence similarity 217 member A)
- ZIC1 (Zic family zinc finger 1)
- HSD17B3 (hydroxysteroid 17-beta dehydrogenase 3)
- CNNM1 (cyclin and CBS domain divalent metal cation transport mediator 1)
- NOX3 (NADPH oxidase 3)
- VPS11 (VPS11 core subunit of CORVET and HOPS complexes)
- ACAD10 (acyl-CoA dehydrogenase family member 10)
- DHPS (deoxyhypusine synthase)
- GNMT (glycine N-methyltransferase)
- ANTXR1 (ANTXR cell adhesion molecule 1)
- RPL12 (ribosomal protein L12)
- SSBP1 (single stranded DNA binding protein 1)
- FXR1 (FMR1 autosomal homolog 1)
- CSNK1A1 (casein kinase 1 alpha 1)
- ARL6 (ARF like GTPase 6)
- ZNF136 (zinc finger protein 136)
- EIF5A2 (eukaryotic translation initiation factor 5A2)
- TYW3 (tRNA-yW synthesizing protein 3 homolog)
- MLF2 (myeloid leukemia factor 2)
- TMCC1 (transmembrane and coiled-coil domain family 1)
- PAPOLA (poly(A) polymerase alpha)
- CTTNBP2NL (CTTNBP2 N-terminal like)
- NBPF19 (NBPF member 19)
- LYSET (lysosomal enzyme trafficking factor)
- ANKMY1 (ankyrin repeat and MYND domain containing 1)
- SUV39H2 (SUV39H2 histone lysine methyltransferase)
- MCRS1 (microspherule protein 1)
- GPHA2 (glycoprotein hormone subunit alpha 2)
- KCND2 (potassium voltage-gated channel subfamily D member 2)
- FERMT3 (FERM domain containing kindlin 3)
- DCLK3 (doublecortin like kinase 3)
- PATL2 (PAT1 homolog 2)
- PTGIS (prostaglandin I2 synthase)
- CD320 (CD320 molecule)
- GLB1L3 (galactosidase beta 1 like 3)
- H2BC10 (H2B clustered histone 10)
- ACTN4 (actinin alpha 4)
- EFCAB11 (EF-hand calcium binding domain 11)
- FNDC3B (fibronectin type III domain containing 3B)
- ALG5 (ALG5 dolichyl-phosphate beta-glucosyltransferase)
- ACYP2 (acylphosphatase 2)
- DYNLRB1 (dynein light chain roadblock-type 1)
- SOX3 (SRY-box transcription factor 3)
- MRPS18C (mitochondrial ribosomal protein S18C)
- CFL1 (cofilin 1)
- TOB1 (transducer of ERBB2, 1)
- B4GALT4 (beta-1,4-galactosyltransferase 4)
- RSL24D1 (ribosomal L24 domain containing 1)
- NICN1 (nicolin 1, tubulin polyglutamylase complex subunit)
- H2AC4 (H2A clustered histone 4)
- CLDND1 (claudin domain containing 1)
- IGSF23 (immunoglobulin superfamily member 23)
- CEP19 (centrosomal protein 19)
- VMAC (vimentin type intermediate filament associated coiled-coil protein)
- OXA1L (OXA1L mitochondrial inner membrane insertase)
- CDC42BPB (CDC42 binding protein kinase beta)
- FSD2 (fibronectin type III and SPRY domain containing 2)

Gene list: WTAP
Wilms tumor 1 associated protein. The Wilms tumor suppressor gene WT1 appears to play a role in both transcriptional and posttranscriptional regulation of certain cellular genes. This gene encodes a WT1-associating protein, which is a ubiquitously expressed nuclear protein. Like WT1 protein, this protein is localized throughout the nucleoplasm as well as in speckles and partially colocalizes with splicing factors. Alternative splicing of this gene results in several transcript variants encoding three different isoforms. [provided by RefSeq, Jul 2012] (NCBI Entrez Gene Database, 9589)
